sin3a 22783022 mcf7 lof human gpl570 gds4388 (part 1 of 2)
Homo sapiens, Enrichr library TF-LOF Expression from GEO

Study: GDS4388
Set type: genes differentially expressed after knockdown, knockout, mutation or overexpression of the named gene
Resource: http://www.ncbi.nlm.nih.gov/geo/

Up-regulated or higher (4976):
CCDC14, DIPK1B, HDHD5, 229710_AT, PDLIM1, CAT, LSG1, MICA, CCNG1, HDLBP, WHR1, PMM1, RABEP2, DUSP22, PLCB1, SMIM13, ATP6V0D1, CCDC22, ZMYM4, LOC100289026, PTP4A2, PIK3R1, RAB39B, AI097560, MRPL9,
PTDSS2, RPL7L1, CYP2W1, MALSU1, BLMH, ACTA2, BEX5, NMI, FAM21D, PABPC4L, GLIDR, CFD, CCDC170, EFR3A, IPO5, TP53INP2, HIGD2A, SAMTOR, CDC16, PEDS1-UBE2V1, SYF2, LRRC8B, DNAAF5, TSLIG3B, GALNT10,
RITA1, PRKRIP1, MSANTD3, CAMLG, AKR7A2, RAB3D, MIS18A, USP15, ACOT8, GNAI1, PRR11, W85912, MPDZ, USP20, PDZD11, GPR137B, PEX16, BF725121, MFSD12, TENT5C, GUSB, MTHFD1, LEPROTL1, LOC153546, LOC100287676,
LITAF, BAZ1B, SERTAD1, ZNF721, ZC3H12C, PGGT1B, FAM169A, GPM6A, SLC11A2, CCNYL1, TMPRSS11D, MOSPD2, RAB36, SRSF1, SMARCB1, SLC31A1, NFIA, SHPRH, MANEA, PDS5A, DCAF4, BF592957, CUL5, XTBD1, BC042015,
ALAD, TCHP, RAB4A, RFX5, PSMD5, PPID, ARL5B, MAFB, 242201_AT, FAH, LTBP1, CDC45, GLE1, NNMT, POC1A, JAKMIP2, VPS53, SCAI, RRP12, HOXD11, C7orf57, IRAK1, CPEB2, ICMT, LOC728903,
LOC645722, PRPF40A, EMP1, DHX29, RTL6, AI733637, SPON1, COPS4, FDPS, CDC25A, RSPH1, UNC119, NIBAN2, SULT2B1, RAMAC, SOCS2, CREB3L4, H4C11, ZNF805, GINM1, ZSWIM7, PPM1E, AGR2, TP53I3, KLHL21,
PCBP1, XK, EBPL, RFC4, IFIT5, MSRB1, FAT1, LARGE-AS1, LAMB1, BAIAP2-DT, AP5Z1, 228650_AT, AFTPH, ATR, ZFTRAF1, GINS1, GMEB2, LOC642776, DOK7, GALNS, EME1, SARS2, AA195485, PTPN14, 216532_X_AT,
FAM3B, DKFZP434A062, KLHL29, S100A8, ENTREP3, KLC1, ATF1, CFAP206, POGLUT3, CCDC102A, GDE1, RAB1A, PUS10, DHRS2, ZFX, BE551047, NARS2, IGIP, CD2AP, ACOT1, PNISR, SRI, AA631103, MAN2B1, ZNF100,
ZNF777, SAGE1, TCF7L2, CDCA4, SULT1A2, PTDSS1, MTCL3, ARHGEF9, PAX5, ANAPC7, KLHL9, TUBB, BRD2, R32893, WDR55, HBA2, MT1HL1, STK17B, PITX1, HERC6, GSTO2, FBXO31, MAP3K13, FAAP20, FOXRED2,
SLC12A2-DT, LRWD1, DGKQ, CCDC181, PTER, PPP1CB, GSDME, ALDH7A1, MBTPS2, GPR107, NDUFAF7, HDHD2, LOC100129637, SOCS4, PCDH7, MTFR2, RNF14, ME1, ZNF395, SUCLG2, DYM, NINJ1, CTNNAL1, RSPH10B2, CHPF2,
RGS3, TNFRSF10D, TRA2B, MSL2, THAP3, PREX1, CFAP69, TFB2M, KDM5B, SLC15A1, SNRPF, PLAAT1, CCDC85C, PRR5, SEC24B, LPGAT1, KCNJ8, 230641_AT, SH3GLB2, HEATR5A, RRP15, BOK, COPG1, TRIM25, EPHB2,
ENTPD7, SEC11A, PAQR5, TBC1D32, FN3KRP, ANAPC1, AI701591, APRT, TEP1, LOC254057, EXOSC6, KCTD18, TMBIM6, CUX1, TMEM100, ZBED3, GSPT1, IL6R, LOC100509694, GPR180, CUEDC2, CARD8, SHISA2, MTA3, SCARB2,
GPR157, NUDT4B, PPP1R9A, IFI27L2, GATA2, TCP10L, MPC1, PGLS, EPHX2, FTL, FAIM, ACVR2B, DCAF8, PRAG1, GAS1, MTOR, CDK12, VLDLR, OAZ1, BCL11B, LOC100287572, HNRNPUL1, SPAG7, CARD19, C7orf25,
MIGA2, VCL, CYRIB, HECTD3, ISG20L2, TXNRD3, HAUS6, PGAP6, VPS35L, NDUFS1, NET1, FER1L4, TPM3, KRT7, PCDHB6, CLSTN1, SPATA33, AI926924, PLSCR1, RBM14, HADHA, FANCE, ZFP69B, SNRPB, ACP2,
AAMP, NF1, HSPA5, PAFAH1B1, PDP1, SLC20A1, BF222929, COX7B, PIGU, MPRIP, LRP6, WDR19, DUSP6, NANOS1, PIK3R2, FAU, FNDC3B, B2M, COXFA4L3, KLHL7, EFS, FGD4, AI828075, BCAS2, MPG,
GPR155, VTI1A, NELL2, SLC2A4RG, PGBD2, HENMT1, GLDC, BBS2, ANO5, HMCES, CAMK1, CEP19, CNOT6L, AF098968, SERPINB1, DARS2, FKBP2, STUB1, CCDC74B, MAP1LC3B, ARMC9, TUSC2, GSTK1, RASSF7, S100A9,
DDB2, CAPZA1, HNRNPH3, BDP1, SMG8, SEC23B, 235459_AT, PCYOX1L, BC030757, FRK, AI672356, ATP6V1A, UBR4, EGR3, RALA, GCH1, ZNF605, ECHDC2, EPN3, APBA2, RPL37, YTHDF2, OLFM1, PEX19, LOC284926,
ANKRD11, HNRNPA3, KDM4A, LOC100506922, CXXC1, TIMM8B, TAF5, SKIC3, ZNF608, RFX7, AA766897, EIF4EBP1, MIOS, NFATC2, CTNND1, MPZL1, LFNG, ADI1, FBXL19, KLHL25, AW572379, MTPN, CLTB, ZBTB3, NRP1,
RXRA, ALDH9A1, RBBP9, GKAP1, MAPKAP1, MEX3D, FECH, RRM2, PXK, DXO, LGR5, C22orf39, RAB32, ESRRA, PRKDC, NNT, VARS2, BI520471, APH1A, AA772352, ZNF322, DNAJB1, INAVA, ZNF204P, DPH3,
GABPB2, SOS1, TMPRSS3, TMEM41B, BLOC1S4, LOC100505738, EBF3, DDX18, LPAR3, KIZ, ZC3H11A, ATL3, UHRF2, LYST, STYX, AI806866, KAT2A, ANP32E, EFHD2, LRPPRC, CENPK, YY1, MTSS1, ERO1B, SWSAP1,
DLX6, XIST, DHRS12, NADSYN1, LAD1, KLHL36, DKFZP547J0410, TMEM186, DHCR7, PISD, TNFRSF21, BE672045, ZNF586, LONRF1, AMMECR1, RNF181, LOC646268, ANP32B, ANKEF1, VPS26B, HILPDA, ATF6, ANKRD9, VKORC1, R3HDM2,
HNRNPC, CEP350, AI827550, IDH3G, LOC729852, RTF2, CETN3, WDR13, RAD51C, NIPBL, STK24, H4C15, ID4, FSD1, PRDX2, PDLIM5, TMEM158, PES1, LOC100506798, NPY1R, ATP6V0A4, MPDU1, PPP2R3B, AKTIP, WDFY2,
ABI2, NDFIP1, ATXN10, YIPF5, CCDC32, PMF1, METTL8, DLEU7-AS1, CAPN15, PSEN1, ZNF486, TMT1B, TMPO, SSBP1, PKN3, RNPEP, PBDC1, GABRB3, AA526907, SULT1A1, CHRAC1, AA031832, SLC39A10, PSME1, MED4,
TAB2, TAF4B, CDKN2A, BC007784, RTL8A, RPRD1B, HPSE, LRRC73, GJB2, POLR2I, DRICH1, TRADD, ETHE1, PTK6, NENF, TENT5A, NUPR1, HNMT, LGALS1, PRKD3, MTREX, MDC1, UFC1, CLIC1, JMJD1C-AS1,
DIS3L, RNF115, MRM3, ALDH5A1, TCTN2, AASDH, ZNF644, C2CD5, MAP4K4, RASA1, NME7, RASGRP1, MED13L, RBFA, EXOC1, ANXA6, PPP1R1A, ZNRF1, CREBRF, SRSF8, TAX1BP3, AMDHD2, AI806583, FXR1, AI912175,
EMB, LY6G5C, TTLL5, SMU1, AKAP7, SLC25A21, ZBTB33, ZSCAN25, TRIOBP, AURKB, PIR, CEPT1, PGM2L1, BE464643, AVEN, GLB1L3, NREP, ENO2, GSS, NUP62, CHD3, CGA, TAP2, LOC100505481, 230350_AT,
LOC283508, ABHD4, SLC22A4, SVIP, LINC01000, SLC25A11, SYTL2, TAF10, MID2, IFT52, LMF1, SPOPL, LINC00592, CST9, FAF1, H2BC12L, MBD2, TRIM14, TMEM135, PSAP, ABCC6, PPP4R3B, CLU, CALCA, ATP9B,
NDUFB4, PLEKHA3, TMA16, FZD7, RBM23, WLS, RAD51, TTL, OAT, GNG4, ZWINT, BG261385, MBTPS1, RNF44, SIX1, ATG2B, AV722510, DDI2, GNPDA1, LRRC59, S100A16, CAND2, SLC38A9, BORCS5, DPCD,
ZDHHC24, HOXB7, PEX6, MEX3B, AMIGO2, CTSH, AL137356, LOC730631, ISG20, DNAJB9, CMBL, PCCB, AW237316, 231311_AT, TRMO, N34402, NAB1, VAMP3, FIBP, CDC6, SPATA18, MFSD1, AKAP9, NARF, MARK1,
SLC25A13, NUP205, SLC39A9, SDHAF4, FAM220A, CAPZA2, BICRAL, ZNF224, TERF1, LINC00308, SLC23A2, PEX5, CENPF, ABCB1, C11orf24, PROCR, PHB2, ZSCAN9, KAT14, WIPF1, CASD1, CRLS1, DGLUCY, CREBZF, RAB31,
MAPK6, TBC1D8B, TNRC6B, RNF5, CSRP2, LOC100093631, SNUPN, LMCD1, MT-CO2, FEZ1, SLC35D2, C2CD3, MFSD6, PABPC1L2B, TUBA1A, GPS1, LRRC8A, RIOX2, DNAJC22, CDC14A, SCFD2, CPLX1, SULT1A4, WDR11, UBE2G1,
SPDL1, TPP2, GPR137C, U2AF1, AK024921, SESN3, ENSA, APMAP, RAMP1, DLX2, GABPB1-AS1, NCLN, SIRT4, DYNLL2, RNF4, SIRT7, DDAH2, OSBPL1A, AMOTL2, LOC100505730, ECI2, WDHD1, IRF2BPL, SLC39A14, SDHAF1,
CREB5, IDS, FAN1, ATF7IP, CNPY3, VRK3, RBMS1, KIAA1586, NFATC2IP, ZNF584, SBNO1, NMNAT1, CABLES2, HS2ST1, SYK, LOC154761, BE891071, AGGF1, ZNF589, RNF144B, PLCL1, UNKL, HMGCS1, DUT, TIMELESS,
PPCS, TRIM5, RHBDF1, ATG5, ARIH2, COG5, STT3B, SLC1A4, BF939032, SMARCAD1, MKRN1, BPNT2, INTS11, ANGEL2, NDUFS2, ANKRD50, PPP2R5B, SEMA4B, ZNF706, PCSK6, PMP22, TTC31, KIF16B, ANK3, ST3GAL2,
KAZALD1, TRAM2-AS1, ZNF33A, BG170478, LOC550643, ERP44, USP4, MYLK, CCDC125, YBEY, POMT2, NFKBIB, BAMBI, PTRH1, PRADC1, TRAFD1, CAB39L, LOC100507773, COL9A3, ZFR, IQCJ-SCHIP1, MARS2, ALDH18A1, PLPPR2, TXNDC16,
ARL2BP, RBCK1, TTLL11, POM121C, GFM2, ZNF324, NUDT7, TTC17, UBAC2, PARVB, SLC27A4, CAP1, PLAC8, NUDT15, PPIB, RLIM, ZNF638, RAB5C, TMEM205, SYS1-DBNDD2, TRIM13, TRIM38, ANKRD12, PIN4, EHHADH,
ZNF189, PCMTD1, SEC14L1, KIAA0930, CHIC2, GHITM, AGPAT4, TBC1D12, FAM174A, CCL15-CCL14, TNPO1, NSMCE1, ABCD3, CFAP298, ZNF232, GATAD2A, NECAP2, MEST, LOC100507375, PRTFDC1, MLH3, CUTALP, ANXA4, DCTD, PRR16,
SKIL, SNCA, PSME4, PGRMC1, IKBKB, POLR3C, SLC18B1, N73742, ABHD2, TMEFF1, SLC30A4, PNN, PHACTR4, OVOS2P, ARIH1, POLA1, CLASP1, AA227879, SH3BGR, BRMS1L, TMSB15A, FH, ANKRD13C, SCAMP5, DDX5,
MAP7, CRACR2A, SLC25A5, IFI16, CCDC149, PTGR1, LOC100132707, PPP6R2, LOC100134937, RANGAP1, USP6NL, UQCRC2, TRIM7, MAN2B2, PIK3R3, ARLN, DDX6, PLA2G12A, N50912, BAZ2B, TAF1, PSMG3, SERPINH1, PTPRS, NEIL3,
AW770245, ZRANB2, LOC100128737, CRIPAK, ZNF398, 1562082_AT, YPEL3, AVL9, ZNF532, LUC7L2, GALNT12, CIB1, G6PC3, B4GALT6, NR4A3, TINF2, AL359603, TNFAIP8, ACTR3C, PRKCD, GSTT1, BCL7C, ALYREF, ANKRA2, RPS6KC1,
PLAAT3, PDE4DIP, IFT46, ID1, NDUFA1, CDR2, HEATR5B, PPIP5K2, SLC44A5, LRRC8C, PCBP2, STAT1, TMEM37, MAPK13, COL4A1, DUSP9, GABARAPL2, UBTD2, BRF1, INTS7, SEC62, TASP1, TMEM87A, PKIB, MT1H,
CIART, GOLGB1, FKBP9, EPC1, NTMT1, APLN, FOLR1, TADA3, RIN2, SAMHD1, PCOLCE2, SLC6A8, VDR, HMOX2, CECR2, JPT1, CCND2, ZNF280C, ADIRF, ELF3, AKAP8, STS, ASXL1, PMS2CL, GLUD1,
BPTF, PELI1, AU158358, PDCD2, AARSD1, OR12D3, SLC16A10, AI978754, GYG1, SNX8, TCEA3, MAK, G3BP1, ANKRD13A, UNC5A, BF436101, TMEM45A, SMIM19, CPNE2, DTD1, MED18, SYCP2, PROS1, MORN4, PLGRKT,
SRPK1, SASH1, GCA, HLA-DOB, ILDR2, YPEL5, LOC401317, PIP4K2C, NEDD4L, MDH2, PKP4, ATP6V1H, SLC12A9, SELENOK, UBE2E3, PSD4, ING3, MCAM, GOSR2, PBXIP1, MARVELD3, ECPAS, LGALS8, SNX12, TOB2,
NOL9, KIDINS220, SLC35E1, TCAF1, TMEM25, GK5, LOC96610, TUFT1, 222288_AT, NDUFC1, BIRC6, COA5, AK024558, AFG3L1P, SNRPD3, HYI, IMPA2, TST, RBPJ, KLHL12, PLBD1, AU151107, MEIS3P1, BBS12, DDA1,
THOC2, ANKRD1, AW084125, ITM2C, AZGP1, STOML1, FANCM, LOC285812, DYNC2H1, ELK3, MYO19, CALHM6, MYO5C, MSH6, UFL1, LPCAT2, NAPEPLD, VWA8, AI768895, PFKP, SMIM1, ZNF185, TMEM245, PSTK, DYRK2,
DTWD1, PSMD11, 227501_AT, ZSWIM8, MAN1A1, YES1, CLPB, FLII, SLX1A, WDR46, HNRNPH2, ROR1, FGFBP3, KIAA1217, CDCA7L, EIF2S2, PITPNC1, IFITM3, TMEM177, CDC7, TTTY12, AGR3, SAR1B, MRPL3, MACROH2A1,
RHBDF2, SUMF2, DCP1B, NSMAF, PCBD2, NR4A2, SCYL1, PHF19, EFNA1, IGSF9, SNHG15, TFF3, KIF9, KBTBD4, RMND1, DENND5A, STEAP2, PCED1B, SRSF10, OSGEPL1, ZMIZ2, LOC100288985, ERLEC1, PJA2, CREB3L2,
AGAP1, HOXC9, FZD8, RGS16, CHST10, MARS1, LRRC8E, CCND3, SHQ1, NUTF2, FOXB1, MIRLET7D, AF130084, ATP6V0E1, TM9SF3, TYK2, PHF11, HSP90B1, CDS2, TMEM268, BORCS6, ARMCX6, GTPBP1, ACTG1, SFT2D3,
OSTM1, GTF3C6, 244802_AT, EVX1, MTHFS, FBXW9, BF197274, PCYOX1, H2BC5, CADM4, NKTR, HOXA3, CZIB, MCM4, WDR83OS, ZDHHC9, ESRP1, TNPO2, ZSWIM5, ELP6, PPM1N, AIP, NEMP1, CC2D2B, FTH1,
GTF2H5, VSX1, ACSS3, AI698001, TGFBI, SALL2, IFRD1, PPP1R7, SLC2A13, CYB561A3, RAB3C, KIF3B, MMP8, OSCP1, LINC00115, RUMY1, AI732694, DCAKD, ZDHHC21, HLA-E, ANTXR1, BC026304, CNOT3, USP3, INPP4B,
NPAT, JMJD1C, UTP25, NIPSNAP2, PROK2, SMCO4, TTC39C, RWDD2A, PRR15L, UBXN1, RNF43, HS6ST2, CEP170B, CD46, KRT18, HMCN1, BACE1, SPOCK3, DTYMK, SLC35A5, RBBP8, UAP1, CALM1, NHEJ1, SUPT3H,
GCFC2, ZRANB1, PIEZO1, NECTIN3, EPAS1, LZTFL1, MAGED2, AA046941, SNX16, SLC35E2B, ARG2, LPP, ANKLE2, DENND6A, TMCO1, SLC9D1, ANKMY2, ARF6, SYNGR3, JARID2, ZNF593, JKAMP, PIP4P1, B3GNT9, TMED1,
PIGX, MAPT, VAT1, AI093492, KLHL27, ZNF10, CTSA, FAM216A, ZDHHC23, VPS26A, PSMD2, AI075662, CARHSP1, DEDD, CFAP36, MRPL17, ZFP1, BF438106, COL4A3, TBC1D10A, ZNF219, 213561_AT, CHCHD10, CALCOCO2, BASP1,
UQCC5, BUB3, C3orf70, SCD5, MRFAP1L1, CUL1, NPR3, LCORL, SOX9, YPEL2, UHRF1, NCKIPSD, ARHGAP29, GGCX, ETF1, FKBP10, WDR6, MUC1, RAC3, ZNF518A, DCAF13, OLMALINC, SCNN1A, TES, NDUFB10,
SNRPE, CPAP, HOMER3, ATP5MC2, LSM4, SGF29, ADAMTS5, CDC123, C6orf62, LLGL2, CPNE4, AI220427, IFITM2, BCR, NUDT21, ABL1, STRADA, CIB2, ZHX1, ORC2, CDK8, BRINP2, SERGEF, ICAM3, MTUS1,
TFRC, MAP2K3, FAM114A1, RAD51B, TSEN54, TRIM32, SMAD5, SUDS3, CREG1, TCFL5, TMEM17, LINC00960, 228292_AT, CNRIP1, LAMA4, AW024095, GOSR1, CKMT1A, POLD1, SPTSSA, B4GALT3, RMP64, GFOD2, TBC1D7, VWA8-AS1,
OSBPL2, BG535378, ARNT2, ZNF410, ZHX2, GPX4, TMEM234, NEFL, TRAPPC13, DPY19L1, ID2, PNPLA8, DENND11, AV700815, TP53INP1, SDR39U1, TRIM2, SF3B3, DHODH, TMEM192, MATCAP2, RAB26, PLIN1, LOC100509649, ELMOD1,
HPRT1, PGAP2, EPB41L4A, SGCG, EEIG2, PCED1A, MAST4, ERLIN2, DMKN, NT5C, OAZ3, ERLIN1, MCC, DNAJB4, INTS2, PIGK, GBP3, ARL6IP6, GRINA, ACP3, PDGFA, BZW1, NGLY1, ALKBH2, ELL2,
AA412283, PPP1R16A, RIPPLY2, KIFC2, NRDE2, C17orf58, PYM1, HP1BP3, MYO10, TP53, IFT57, FGF12, ETNPPL, HIF1AN, RPL28, NCOA3, RBPMS, RNF144A, PLAT, POLDIP3, STX7, PTPN2, N34514, ZNF24, DCAF12,
SERP2, NRIP3, SETDB1, FASTKD1, PFKM, GAMT, OLFML3, ZSCAN12, GRK3, RASD1, GPN3, ZCCHC3, PREP, TBC1D1, PLSCR3, BC034316, DLL3, FAM199X, NDST1, NSMF, TMEM127, RNASET2, PRDX3, HUWE1, CACTIN,
MAP4, ASH2L, VAMP7, SLC16A4, DACT3, FBXO4, ZXDB, RYK, GSE1, DLAT, TBCK, SAE1, CSNK2A2, HSPB8, ATXN1L, TAOK1, TXNRD2, BLOC1S3, PARP12, OXSR1, PAN2, COX20, KPNA4, ARRB2, NFIB,
SDHD, RAB11FIP2, CMTM3, CAND1, MLLT6, ABCE1, ACOT7, NOL4, LOC729680, MED21, COMMD10, AI052701, NSL1, KDSR, GFPT2, NLGN1, AK024568, BE672659, PABPC3, TMEM185A, AP5S1, CCDC82, LMO2, SIGLEC15, TCP1,
RSBN1, HMGB2, SULF2, RNF128, TASOR, SLC47A1, RABL2A, PRR3, SLC6A10P, LOC399491, STRN, SLAIN2, BKGD, THAP4, MBP, SNHG7, SIAE, LMNB2, SPINK5, PATJ, PCIF1, CREB3, SRSF6, FGFR2, PAM,
DNAJC21, PPP2R5C, AU145323, SLC25A24, SAMD8, APPBP2, MLLT10, COL4A5, ARL4C, PRPS1, NASP, GRM5, CLP1, TPCN2, RAPGEF5, LOC150381, IGSF5, GATA3-AS1, CFAP119, FCF1, TZMP1, OCRL, UBE2L3, PGAM5, WEE1,
ARF4, PROSER1, BOP1, FBXL16, SLC68A1, ZIC4, LOC100506314, SLC7A6OS, LOXL1, CFAP263, UBR1, HMOX1, ASB4, EIF4A2, FNBP1, MIMS2, ZNF112, TYMS, ZNF652, SIK2, PRLR, SHOX2, FANCC, DOCK8, AK096861,
RABEPK, TMEM50B, PTBP1, CYP2E1, NUDT12, HSPA2, GMPR2, GIGYF2, ACADL, MXD1, SUPT4H1, AF035314, FIBCD1, GEMIN4, ATOX1, HIP1R, KIF11, BF591259, SCOC, KATNBL1, ULBP2, SLC35A2, HHEX, BOLA2, DENND4A,
AK025759, FUNDC1, CTNS, LCMT2, H2AC25, PEG10, SKI, IPO9, SLC38A10, FLT4, CDK17, LINS1, SLC18A2, TARBP1, ZGPAT, ACTR2, ATP8B1, MZT2B, ITPRID2, CTCF, ANKHD1, PAPOLA, ATP6V1D, LYPD6, DUSP16,
SELENBP1, PHACTR2, PRKRA, ZNF614, ZNF57, RAP1GDS1, TUBB6, SLC52A3, MANEAL, Z73903, ACTR5, DPH2, ABCF2, BCL2L11, H2BC6, NDUFA7, EBNA1BP2, SPIRE1, DENND3, TMEM120A, UBFD1, CAD, WFS1, 238910_AT, MS4A1,
MON1B, FABP6, MT2A, FJX1, TMEM181, JMJD6, CCR8, PANK3, P2RX4, PARVA, FIGNL1, GNAS, PIGP, SQOR, NFYC, TFAM, GNB4, ZC3H14, DRAP1, RBM11, SRRM1, TOR1A, RUVBL2, MT-ND6, CSNK1A1,
SLC35F5, HCG11, PBX2, EPHX4, MARCHF5, C18orf32, LRP8, AGA, KCNN2, PLGLB2, PPL, MZF1, PHOSPHO2, TRAPPC2B, HMGB3P1, GLIPR2, CABLES1, ATRX, NFS1, AGO1, NUDT9, PRCP, G6PD, WDFY3-AS2, CDADC1,
PGRMC2, PRRC1, CNPY2, PIGV, DRAM1, MECR, SYP, LOC100130456, CHMP1B, AI743452, ARL15, NEO1, RNF40, PDCD4, DEPDC5, PET117, SPA17, NR2C1, KIF15, KLF16, PNMA6A, KCNQ5, PKD1L2, PTEN, MED25,
ARRDC4, AAGAB, ATP13A2, VANGL2, SLC48A1, AK055960, BACC1, ZNF598, CHD2, LIN54, PAK1, TTC32, GGA2, JUN, IFT22, AI810669, PASK, SH3BP5, PDE6D, GOLT1B, DAG1, ZIC1, ZBED1, BF108778, AW268719,
CDKN2D, ABHD10, DPY19L4, AA731746, SLC25A33, KIN, RAB15, PCOLCE, CEP192, SPOUT1, TOE1, CCDC47, GALE, MRTFB, CFAP418, KIAA2013, ZZZ3, KPNB1, ADH5, TMEM31, MRPS23, TRIM45, GAN, TIMM17A, ATG4A,
COQ3, LOC100132815, ELP5, SENP5, ZC3HAV1, H2AJ, TGOLN2, GNG5, SH3BP4, ZNF222, SNTA1, YARS1, AK096932, CSRP1, TMEM60, FUT9, ZNF443, IMMT, GRK6, SSR2, AHSA1, ZNF750, S100A10, C2orf68, GSTZ1,
CYB5R1, GPR39, EIF2AK1, MPP4, TCP11L1, E2F2, SESTD1, HSPBAP1, CHMP1A, MND1, VPS4B, SORL1, BUD31, BE672291, MRC2, EVA1B, WDR5, MZT2A, TAB3, EHD1, NDST2, PRKAA1, LGALS3BP, EFNB3, CEACAM1,
HOMER1, NMB, PICALM, HACD4, BEND3, GOLGA7, SPINK2, SPG11, CHKA, AI690169, ARNT, DKK1, INVS, TMSB4XP8, LOC729839, PUSL1, SELENOP, FMR1, SNORD89, CDC20, CYP3A43, KLHDC10, PDHB, PSMD4, RPL13A,
NBPF1, ZNF277, TPPP2, ATP5F1D, GLRX2, NUP155, TAF4, RTF1, MSANTD2, PSMB9, AUP1, SLC6A14, LTAP1, XPR1, DNAJC6, ASS1, RABGAP1, RAB11FIP4, 91682_AT, MAPRE1, 1555845_AT, CARS1, IRAK2, ELOC, C10orf88,
CKLF, RPUSD3, PAQR6, FAM120C, ADORA2B, CYP20A1, FITM2, 228275_AT, WDR47, SPAG1, CPEB1, BE905157, USP22, TFDP2, TADA1, MMD, GAB2, ASB8, PNO1, USP51, MYH9, GDAP2, BC013250, BCAS1, ADRA2C,
CPSF1, FLJ23867, EIF3CL, TMLHE, MT4, ZNF512, DHTKD1, RPF2, LOC100507620, LHX4, MAX, TOR3A, PAFAH1B3, CCNB1, AFG2B, H2AZ2, CHAMP1, ENPEP, BF668314, NRCAM, KCNC1, GDAP1, AV700849, PLEKHB2, PLRG1,
SLC35G2, BSPRY, DHFR2, CASP8, TMEM87B, CASP3, MTERF2, LOC728769, AA721240, CC2D2A, MARK4, AW299568, SLC25A43, LOXL1-AS1, HLX, PAICS, MED27, TARBP2, CENPV, ZNF343, FERMT2, LCP1, STIM1, NUDT16L1, RER1,
IVD, DHRS4-AS1, APBB2, REXO4, CWF19L2, SMPDL3B, GTF2IRD2, SETD4, AI681888, PRRC2B, UGT8, LOC100507619, MOB3A, GSTP1, RC3H2, OSGEP, EFR3B, LEPR, LOC642533, FDFT1, PRRT3, BFSP1, FAM149B1, CNTNAP2, TRIM62,
TIFAB, BIN1, SMAD2, INO80D, GLIS2, TMEM128, COX4I1, P3H4, 221963_X_AT, TIMP1, AL832818, RPP25L, AW025980, FLJ44342, CA448125, HNRNPD, RMI2, MXRA7, HIPK2, UXS1, YME1L1, NDUFV3, LOC100287411, CSNK1D, HSPA14,
ZNF818P, PGM2, CEACAM6, NFX1, GCOM1, PDE6B, BF112006, MCL1, ASCL2, MIPEP, SORT1, BRD3OS, PAQR4, PAWR, DLX1, TCEAL1, PLP2, RELL1, MLLT11, MTRES1, MTX1, H2BC7, ZFTA, TMEM38B, RWDD2B,
FBRSL1, RPP30, EAF2, ABAT, SNX3, RAD51D, OAS3, DUSP3, MIR22HG, MDFIC, GALNT6, CNEP1R1, NDUFB8, LOC150051, ADRM1, TP53BP1, CYP1A1, PCNA, TK1, MED17, GAA, AA243143, CCDC69, DCTN3, EHD4,
ERRFI1, MGLL, CDIN1, SERPINB6, RAB9B, CTBP1, SNX6, TSC22D3, SUB1, SULF1, KLHDC4, SPIN1, BC041487, PCMT1, SLC7A6, USP34, ZNF292, VTI1B, TRIM44, DHFR, CENPM, ACTMAP, SMAP2, RUFY3, SCMH1,
TPMT, PSMD12, TRMT11, CHCHD6, ISY1, FEN1, LRATD2, PLCL2, PCDHB13, SAYSD1, GRAMD1C, TRIQK, CDK20, MESP1, NDRG2, RIPPLY3, HDDC2, NAMPT, DHRSX, IL17RB, SMYD2, SPIN2B, STAT3, TMBIM4, HBP1,
FUT4, HLF, EDN1, MICALL1, IRGQ, HNRNPU, LOC400099, LOC100506844, VIM, LINC00052, GPR27, SPG21, ACAD8, TLCD1, SENP6, EXOSC10, NMT2, LOC646903, RFXANK, MTHFD2, SF3B1, FUZ, PCNX1, METTL16, THBS1,
PCM1, 242264_AT, CBR3, AW300953, NCOA7, BF593636, RHOF, PRKCZ, CPVL, LSM14B, FSTL1, WARS2, CELF2, ADORA1, DCTPP1, ADGRD1, AMACR, RCC1L, NKRF, WNT3, TRIM16, GRIPAP1, 227663_AT, TRIM58, SNRPD1,
FGF18, PHLDB2, BC028591, MRPS21, AL163227, PLK4, CMAS, ELOB, COQ2, STX6, AI633559, DCLK1, CNOT6, HNRNPK, NCOA4, LPAR1, TSC22D2, SLC7A2, CD99, DDX39B, KYAT3, RBM12, SELENOI, T81422, CDK5RAP3,
IFNGR1, DHDDS, MRI1, PMVK, CCDC71L, MYO6, NACA, CACNB4, TPRA1, PPA2, SLC4A11, AL833685, MANSC1, AI341053, FZD6, DUSP4, ARL8B, TSHZ3, MALAT1, CFAP97, CRYBG1, QSOX1, NETO2, HOXA10, TEX2,
CBLB, MBNL3, EMC9, SAP30, RTL10, CXADR, TNFRSF10A, CSTF2T, SNAI2, AF267807, CHPT1, HAX1, DMAC2L, CANX, LRP4, AV705679, SPART, KCTD15, AI498207, RPPH1, AU159040, MAP3K9, MB, GSK3B, THAP2,
LETM1, WHRN, TMEM42, SLC39A8, CLTA, LINC01138, CFLAR, IFT43, LBR, TRIM6, HEATR6, MRPS12, DZIP3, POLE4, PSMC5, PABPC1, PPP4R2, HK2, PIK3AP1, CRYBB2P1, EIF3A, STYXL1, ARID4A, RRP36, ZNF419,
MAVS, WDR72, ERO1A, TNFSF10, DIDO1, PRKCQ-AS1, SPANXC, PTRHD1, MOK, FOLH1, TOR1AIP2, GCLC, ZBTB11, RBM39, PPP2CA, BLOC1S6, KRTAP19-1, PTTG1, ST3GAL4, FRMD4A, SENP8, JAZF1, BRIX1, AFF1, ULK3,
BCL2L1, ERAP1, PARP11, ZPR1P1, ZEB1, SFXN1, SPEF1, GABPB1, RPL10, DYNC2LI1, GUCY1A2, HPCAL1, KIAA1143, ELP2, ISCA1, GNA11, MTA1, USP13, TTC28, SPATA2L, SOAT1, BRAF, ADAM19, NCAPH, CD44,
ATE1, ADISSP, GPI, RFC3, UBE2C, SLC6A6, AKR1C2, TMEM237, HTRA1, ZBTB35, HNRNPDL, E2F7, SAP130, KIF23, TESK1, STARD7, TESC, TAOK3, SPINK4, METRNL, ILRUN, PRPS2, CLEC12A, TRAPPC3, ING2,
GPC3, RCC2, GNA14, COTL1, PHYHD1, LOC729088, N54506, GPR19, TCF12, SBF1, FGD5-AS1, SIK3, WDR77, MUL1, NDUFS6, PSAT1, IBTK, ASH1L, NIPAL2, BZW2, PEX11A, KCTD3, ENPP1, BMERB1, LRRC41,
COPB1, RBL1, RND2, BE466139, ASRGL1, ASB9, PDGFRL, ANKS3, ZC3HAV1L, SNN, DELE1, SLC30A1, STAU1, ORMDL2, ZDHHC3, SLC44A1, RNF19B, HAUS4, STC1, CPE, TMEM138, LAMC1, SURF4, JMY, CARD6,
ABHD14A, THNSL1, NCOA1, IL27RA, ZNF211, ERN1, KLF9, BDH1, EPC2, SP3, FAR2, LRRC34, BTN3A2, INAFM1, 237213_AT, FANCL, POLR2E, WAPL, TSPAN6, TLCD5, RBL2, UBR2, CSE1L, NCR3LG1, KCTD1,
SLC16A9, JADE2, LOC149373, ADGRG6, ZBTB10, SERAC1, PLPP1, DCTN5, MSL3, RAD54B, CERS6, DLEU1, PRPF19, STC2, HACL2, AL389977, STAT6, SLC25A15, VPS13B, PCF11, NME4, SREK1IP1, CASP7, AFAP1L1, SGPL1
